Set: CPC006 AGS 6H-curcubitacin i-10.0
Species: Homo sapiens
Database: Enrichr library LINCS L1000 Chem Pert
Set type: genes differentially expressed after treatment with a drug or compound
Resource: https://clue.io/

Up-regulated or higher (136):
AASS, ACTG1, ADH5, ALDH1L1, ANGEL2, ANKRA2, ANP32A, ARHGEF3, ASB4, ASRGL1, ATP6V0E1, BCLAF1, BNC2, BRD3OS, BTD, C11ORF48, C1QA, C2CD5, CAPN10, CAPZA2, CBLL1, CCL25, CDC14A, CDHR1, CEBPD,
CHRNA9, CMAS, CPD, CYP2W1, DICER1, DNAI2, DNAJC6, DSTNP2, DTX2, DYNC2LI1, ELAC2, ENTREP3, EPS15, EPS8L1, ERLIN1, EXT1, FASTKD5, FBXO9, FGF14, FRZB, GRIK1, GRM4, HIC2, HIGD1B, HLF,
HNRNPA3, HSP90B1, HSPG2, HUNK, ID4, IDE, IFNW1, IFT122, IKZF1, IL17RC, IL22RA1, ITGA2, ITGB1BP1, ITGB3BP, ITIH4, ITPR1, JPT2, JUN, KATNA1, KCNMA1, KDM4A, KNG1, L1CAM, LAMP2, LILRA5,
LONP2, LSM14A, MAP2K2, MAP4K5, MARS1, MEAK7, MEIS3P1, MT1G, MTMR7, MYO1F, NBR1, NCR3, NPHP4, NR3C1, NR4A3, P2RY2, PAX4, PKP3, PLCE1, PPARG, PPFIBP1, PPFIBP2, PPIA, PPP2R5D, PRKCI,
PRLR, PRPF4, PRR14, PSMD10, PTGDR, PTK2B, PTMA, PTPN21, RBCK1, REG1CP, RELB, RFC2, RTN3, SLC19A4P, SLC27A3, SRCAP, ST8SIA3, STUM, SYNGR3, TADA3, TAF4, TBC1D1, TBC1D31, TCERG1, TIMM13,
TLCD3A, TM9SF1, TNFAIP8, TRPM3, UBQLN2, ULK2, USP7, VWA7, WASHC3, WASHC4, ZNF407

Down-regulated or lower (96):
ACAA1 ASGR2 PTPRC PLS3 ADCY2 IGFBP2 PLXNB1 ABHD5 NCK2 DNAJB1 FGFR2 PLXDC1 TSPAN4 ATP2B2 CACNA1I RXYLT1 SLC38A6 PDIA6 COBLL1 ATF7IP ASAP3 LINC01565 SLC22A1 MSH6 ACTB
CEP83 ARRB2 PODXL CLCNKB LPGAT1 DKC1 DPP6 PCM1 SRGN CRYZL1 HBS1L SPINK2 IGFBP1 CALM1 DOCK9 ARID3B GCNT3 NQO2 NPRL2 HES1 SKIC2 SMNDC1 SLC29A1 CENPM LDAH
ATP6V0A2 PLSCR4 NOS3 ATXN7L1 TNFRSF4 EGFR HCG4 FLNB CHKA GABRE ABHD2 BZW1 STAMBP RPL31 ACHE HLA-DMA NALF2 SRPK3 STAT5B GM2A POLR3F BCAT1 PLP1 PLSCR2 SPPL2B
DHRS2 CNTNAP1 PLXNA1 ADGRB3 MMP1 CCND3 CPNE6 SRC MRPL19 RAB21 SERPINB3 CYB5B LOC644450 COPB2 OXCT1 SOD2 RFX1 SQLE GNAI2 IFNA2 RPL39L
